Organism: Homo sapiens
Source: Enrichr library LINCS L1000 Chem Pert
Set type: genes differentially expressed after treatment with a drug or compound
Resource: https://clue.io/

Up-regulated or higher (82):
AASS, ACSF2, AK2, AKR1B1, ALDH3A1, APEH, APMAP, APOE, AQP1, ARHGAP33, ARIH1, ASAP2, ASMTL, ASPN, ATXN2L, BBS4, BNC2, BTBD3, C5, CA14, CA4, CACNG4, CACNG5, CARMIL1, CASKIN2,
CCDC81, CCL25, CDC14B, CDH3, CEP76, CLN8, CPD, CREB1, CXCR3, DCAF11, DCTD, DMWD, DNAI2, EIF2B3, ENPP1, EXT1, GAS8-AS1, HBB, HCRT, HDAC6, HEMK1, HNRNPAB, HNRNPM, IGHM, INF2,
INHBE, IRS4, KIF20A, KIF5C, LAP3, PAX4, PDYN, PLCE1, PLXDC1, PLXNA1, PPFIBP1, PPP1R14B, PPP4C, PTK2B, RPL18, RPL31, SH3BP5, SIKE1, SLC22A1, SLC29A1, SLC38A6, SLC38A7, SLC3A2, SLC5A6, SMYD3,
SOX11, SPINK2, SSTR3, SYNGR3, TBC1D1, USP14, UTP14A

Down-regulated or lower (51):
ABCG1, ACRV1, AKR1C1, ANAPC5, ARHGAP15, ATIC, ATP8B2, AVEN, BRAP, BZW1, CADM4, CBFA2T2, CCND3, CD86, CDC16, COA1, CXCR3, DNASE2B, DSG2, DUSP4, EGFR, EHD1, ENOPH1, EPS15, EPS8,
GALNT10, GINS2, GOLGB1, HAUS7, HROB, ISL1, KIR3DL1, KPLCE, LDAH, NFX1, NPBWR2, NR4A3, NRSN2, NRTN, OXCT1, PLA2G4A, PMP22, PMPCA, PNLIPRP2, PSG6, PSME2, RARB, ST3GAL6, TMEM109, TRPM3,
ZNF586

Gene set: CPC006 HEPG2 6H-ski ii-40.0
